# c-Myc_OE_GDS3321_157_mouse_lung adenocarcinomas alveolar epithelia

Organism: Mus musculus (genes given as human orthologs)
Source: Harmonizome dataset GEO Signatures of Differentially Expressed Genes for Gene Perturbations
Set type: gene perturbation
Association: gene-gene associations by differential expression of gene A following perturbation of gene B
Measurement: gene expression by microarray

Increased expression (264):
ABCA1, ACADVL, ACTL7A, ADAMTS9, ADCY8, ADTRP, AHI1, AMFR, AMN, ANGPT1, ANKDD1B, ANKRD34B, ANKS1A, ARF4, ARFGEF2, ARL13A, ASB2, ATIC, BARX1, BEND7, BMPR1A, BRINP2, BTBD9, C1QL1, CALU,
CATSPERQ, CAVIN4, CCDC138, CCDC187, CCL24, CCNB1, CCNB3, CCNF, CD226, CDC14B, CDH3, CDK1, CDX4, CEACAM1, CENPI, CERKL, CFAP97, CGA, CHAT, CHERP, CHRNA2, CLDN12, CLDN2, CLDND2, CLIC3,
COL24A1, COL3A1, CPEB2, CPLANE2, CPN2, CR1L, CRIPTO, CRISP1, CRISP2, CRYZL1, CXXC1, CYP2J2, DAAM2, DCTD, DDA1, DEPDC1, DGUOK, DND1, DPF2, DSTN, DUSP8, DVL1, ECT2, EFHC2, EHMT1,
EHMT2, EIF2D, EIF3G, EIF4EBP2, ELP6, EPHX1, ESCO2, EXOC8, FAT2, FBXO42, FLAD1, FMO4, FST, FYRD1, GABRQ, GAPDH, GGCT, GK, GLT6D1, GNB1L, GPATCH2, GPX6, GRPEL2, GTF2I, HLCS,
HOXC4, HPDL, HSD17B2, HSD3B2, IDO2, IGSF10, IRGC, ISG20L2, KCNQ3, KCTD5, KIF26A, KIFC1, KRTAP3-1, KSR1, LCN9, LINGO3, LOC100505478, LONP2, LRRN1, MAB21L3, MAGED2, MANBAL, MBD5, MBL2, MCAT,
MCM3AP, MET, MID2, MMEL1, MMP19, MNAT1, MOB1A, MOB4, MPND, MRPS11, MSH4, MTM1, MTREX, MYC, MYH8, MYMK, N4BP2L2, NAALADL1, NAGS, NALF1, NCK1, NDUFA9, NECTIN1, NEGR1, NHLH2,
NLGN3, NLRP10, NLRP4, NPR2, NR1D2, NUDT13, OIP5, OTOP1, OTOP2, OTUD4, P4HTM, PARP2, PAX7, PBK, PCBP2, PCDH18, PCK2, PCNP, PCYOX1L, PGAM5, PIAS1, PIGG, PIK3C2A, PKP3, PNLIPRP1,
PNMA5, PNOC, POLE, PON1, PPM1K, PRDM6, PRKAR1A, PRKCI, PROKR2, PRPH, PRSS54, PUS3, QDPR, RASD2, RNF144B, RNF186, RPL23, RXRB, S100G, SEC31A, SELENOP, SEMA4A, SERPINA7, SESN1, SFTPC,
SFXN5, SGO1, SHMT1, SHROOM1, SKIL, SLA2, SLC10A2, SLC26A1, SLC9A2, SLC9A4, SLTM, SMAD9, SMCO3, SMPD4, SMURF1, SND1, SOCS7, SOHLH1, SPACA7, SPINK1, SRD5A2, SRMS, STIL, STX7, SULT6B1,
SUV39H2, SYT12, TAS1R2, TAS2R1, TBCD, TENT5A, TEX19, THYN1, TJP2, TMEM52B, TMEM62, TMEM67, TMEM87A, TOP2B, TOR1AIP1, TRA2A, TRIM14, TRIM15, TRIM59, TTC33, TXNRD1, UBQLN1, UGT2B17, UHRF1, ULBP1,
UPK3A, USP12, USP9Y, UXT, VEZT, WDR35, WDR6, WIPF2, XRN1, ZC3H8, ZEB1, ZFP2, ZMPSTE24, ZNF692

Decreased expression (213):
FXYD7, VSTM5, SAFB2, CCR3, ELOVL2, CEP162, HOXC8, GALK2, FCGR1A, MORC1, LRIT1, NR1H4, NUDT22, DCST1, GPC2, GTF3C2, RECK, MARVELD1, MRPL49, ADAMTS19, PKN1, LIPN, SLC2A6, TRIM42, HEPHL1,
ARL14, PTK6, CYP3A5, GJD4, CD244, EVX2, MC2R, DNAJB5, PPFIA3, GLIPR1L1, USP21, LRRC19, TIPRL, BRD2, VAX2, PIGO, CALHM2, PRSS46P, CILP2, LRRC72, NPY, SPTAN1, TAC3, HSBP1L1, TRPC7,
GSG1L, RASGEF1A, ISX, TEX2, GPR101, ZNF669, OR4E2, ACSF2, LYNX1, ADIPOR1, VIP, SLC7A6OS, SLC7A2, TMEM239, TNNC2, TIMM21, SLC35D2, PHYHIP, EN1, KLHL10, DEAF1, SMCO2, SYNJ2BP, HOXD9, FSTL1,
GUCY1A2, SPMAP2, AMBN, CCDC54, DCDC2C, CHRAC1, MTMR12, MDK, TMED10, TRAF2, CAV2, MLST8, SLC24A1, FRMPD1, PDCL2, PPM1E, GALM, SPATA6, FANK1, CAGE1, SERPINB4, RPS16, PACSIN1, SLC30A8, NRSN1,
CD177, SYN1, FANCD2OS, ENPEP, THBS4, SNCAIP, ACTG1, ASCL3, OCA2, FBXO36, GK5, COL8A1, PSMB3, FABP2, ATRNL1, GABRA6, AGTR2, SNAP47, CDH18, HMX2, MRO, IPMK, HLF, COCH, UCN3,
TCEAL8, CCL4, CLSTN2, A1CF, ODAM, IRF8, PEA15, IL2, MARS1, PLEKHM2, ADAM7, HRH3, LRRIQ3, CADPS2, MAPK4, BCL2L10, SELENBP1, SMG1, SLC45A2, RAG2, FLT1, STRN3, OIT3, TSGA13, SHANK1,
GNS, PYM1, ADGRA3, FBXW10, EBNA1BP2, DCP2, CNGA1, GJA3, MBOAT4, INHBC, PUDP, GLG1, GAREM2, CXCL6, HERC1, ZNF25, EZR, MRGPRG, MCOLN3, CD300C, PNLDC1, IFIT3, CELA2A, KRT78, CLRN1,
NKPD1, SEMA6B, RPL19, ANKRD37, STYK1, NRDE2, ARRDC5, CCNQ, ACCSL, ASB6, UBE2D4, SSTR3, TMEM192, PKHD1L1, PGPEP1L, EIF6, CALML5, PTCD3, SCAF8, RELL2, ACBD7, ZHX1, DLX5, CENPB, IL13RA2,
ADRA2A, DECR1, ENAM, DKK4, SLC46A3, SETDB2, ATP4B, CCDC87, PLS3, CYP7B1, TPRG1, ZNF250, GRIN2C

Study: GDS3321
Link: http://www.ncbi.nlm.nih.gov/geo/query/acc.cgi?acc=GDS3321
